A549 MC1568 1ΜM 24H
Homo sapiens, Enrichr library Sciplex Drug Perturbation Signatures 2025

Set type: genes differentially expressed after treatment with a drug or compound
Resource: https://jaspar.elixir.no/

Up-regulated or higher (499):
FTH1, ZFHX3, ARID2, CDK5RAP2, B4GALT4, PHACTR2, FGG, SETX, CAPZB, KLF7, PFN1, COXFA4, GLIS3, PAICS, BAX, GALNT14, JOSD2, KRT18, ZFYVE27, ZNF75A, SEC31A, XPO7, ABHD2, VOPP1, KRT7,
SLMAP, PTGES3, COPE, NUDT5, CACNB4, HNRNPC, VKORC1L1, MSH3, CAPN2, AP3M2, BASP1, GAPVD1, MORC4, CLEC16A, CDK6, AATF, ACACA, SNF8, FANCI, KPNA4, STRN3, CTSD, GRB2, POU2F1, YWHAE,
VRK2, RBFOX2, ARFGEF2, RSPO3, AFG2A, SMURF1, IP6K1, DGKD, LGALS3BP, VPS53, GOLM2, SIPA1L3, NCKAP5, CCT5, PKM, PSMD8, ARHGAP26, CSTB, TAF15, IGFBP4, RPS15, FAM222B, UGDH, UBE2J2, PIEZO1,
P4HB, NLK, PDE6D, CCNY, SMC3, KHSRP, CUEDC1, CCT4, PPCDC, ADNP, ANP32E, PKP4, PSMA4, ZNF654, GLI2, SLC25A33, FBL, EPRS1, COTL1, NCOR2, NSD2, DNM1, CAMSAP2, BAZ1A, MPDU1,
NPM1, LGR4, TSC22D1, MAP7, ARHGAP24, MCM5, CELSR1, PPP2R2C, PDIA6, RRM1, PTPRS, TUBB, USP33, YAP1, G6PC3, BTBD7, LIMCH1, MYO10, PPDPF, IMMP2L, TRIM27, PCLAF, UPF2, MKI67, FXYD5,
COL18A1, CYBA, TLK1, RBBP4, POC1B, ZBTB4, FLNA, RBFOX3, RPL10A, PRELID2, RLF, HSPA4, CCDC47, KATNBL1, VGLL4, MRPS34, PUM1, TNFAIP8, HNRNPK, PIGO, KRT8, DSTN, EXOC4, EVC, TIMELESS,
RPLP1, SLC7A5, LAMA5, RNASE3, PSMD1, S100A11, RPS17, KTN1, MARCHF6, MAGI3, CENPF, ANKRD50, EXOSC1, PDCD11, CCNB1IP1, TXNDC11, CLOCK, HORMAD1, UBXN4, MARCHF7, TK1, FAT1, ALDH3A1, PPP3CA, TMEM184C,
ELF2, KYAT1, ARSD, MCM7, KDELR1, RBM28, KIF21A, BTRC, ROBO1, KANK1, MED27, ILF3, LDLR, IGSF11, RPS16, MTMR9, CCND3, TTC21B, BICD1, SRBD1, MGST1, COPB1, TCF25, TXLNA, ABCC2,
MDH2, NLN, IKBIP, SREBF1, TKT, PEX26, CD81, SDF4, ELOVL6, USP25, ACTN4, ATAD2, MBD5, PTPRA, LRBA, NACA, OSBPL8, ZDHHC5, SPATS2, MCM9, SULF2, GSTP1, KIAA1958, CEP128, SMOX,
UCK2, RASSF8, GPRC5A, ACOD1, HERC2, AP1S3, TMEM120B, PSD3, SLC39A10, PRKCA, LRIG1, MYO19, MBD4, PPIB, KRT81, CIZ1, EMP2, NCOA7, ZNF146, HAT1, KIF2A, DHX37, ETFB, HSPA5, EPHX1,
SH2D3A, RRP36, SEC13, TEAD1, R3HDM1, SH3D19, PRTG, ACACB, RBL1, ZFAND3, SPTBN1, LRPPRC, ANLN, MCFD2, SCD, TM9SF2, PPM1B, TIMM23, CALM1, EMC3, DDX52, UBASH3B, COX6A1, ECHS1, PHLPP2,
ANXA2, HM13, ZNRF3, PATL1, TMEM164, NHP2, ARID1B, CLTC, PPP6C, VMP1, CLPTM1, COPS3, DNAJC13, GPAA1, KAT6B, RPL37, FANCC, NOP58, ELOVL5, TNRC18, CNTN1, WARS1, DEAF1, GTF3C4, MCM3AP,
VCP, DTD1, MCM4, NCBP3, GATAD2B, NUP107, AFF4, IPO9, RBMS2, USP6NL, ATP5F1E, OCIAD1, HSP90B1, DYNC1LI2, FLNB, RPL23A, CCT3, MTCL1, LPP, CARHSP1, HSF1, RTN3, PARD3, POLK, IGF2BP1,
SESN3, UBR5, MUSK, KIAA1549, PUM2, CYP4F3, IPO7, RAD21, UBE2K, VCL, RAB10, PTOV1, SEMA3C, DDX56, ERCC1, TM2D2, STIP1, STAT5B, G3BP2, CRIM1, IMMP1L, ENSA, PIK3C2A, ZMYND11, SRPK2,
THADA, NOTCH3, XPA, FTO, VTA1, VPS13A, NF1, WDR62, TBX18, RAB9A, ERC1, CENPP, PTMS, KIF3A, SOS2, TASP1, WNT7B, CRK, SNTB2, GPC1, TMSB10, RHOA, VPS72, DAD1, NDUFAF6,
ASCC1, LASP1, GPX2, LDHA, EIF4G3, STK38, DDX54, SLC25A17, EIF2A, PRMT2, TTC1, POTEF, GOLPH3, TNFRSF1A, SERF2, FBN2, SPECC1, THSD4, DENR, PUM3, XPOT, GAPDH, HNRNPA1, ITFG1, NAP1L1,
EFTUD2, S100A6, PKN2, ENO1, PRKCI, PRDX5, FGD6, TCEA1, CCNT2, CCT2, GCNT2, RPS15A, PMEPA1, PLXNA2, ARHGAP11B, TPI1, BCL7A, GNPDA1, PTRH2, DCAF12, EXOC6, CNTNAP3, ASPM, EZH2, KPNB1,
CCAR1, DNM1L, ATXN7L1, ACVR1, PLK2, AKAP13, RPS21, RPL18, ATP2B1, KLHL8, MON2, STARD7, NPAS2, WDR70, FNDC3B, WDR35, CEP57, AMBRA1, FAF1, SLC33A1, TNKS2, NCAPD2, KDM2A, PRKRIP1, CRTAP,
HSPD1, ZNF106, RPL18A, NUP205, JUP, UBE3C, ATP5F1B, TRRAP, XPO1, AKR1C1, SLC3A2, PRRC2B, HEATR6, WWOX, FRS2, PPARG, TOMM40, CLSPN, DDOST, TMEM192, SMC5, CHEK1, ARTN, FARSB, ZNF609,
RPL35, MYRF, ZNF281, WWP2, MGST3, STAM, KLHL22, LAMB1, LCOR, HSP90AA1, SMAD3, TOP2A, ADCY6, PRAG1, WDFY2, PIBF1, FZR1, RPL11, CDKAL1, EIF5B, SACS, LARP1, ZNRF1, ABCC1

Down-regulated or lower (499):
ABCB7, ABCC3, ABHD3, ABL1, ABTB3, ACBD5, ACBD6, ACTG1, ACYP2, ADAM10, ADAM17, ADAMTS10, ADGRA3, AEBP2, AFDN, AGFG1, AGTPBP1, AHNAK2, AK3, AKR1C2, AKT3, ALCAM, ALDH1A1, ANK3, ANKS1A,
AP1G1, AP3B1, ARB2A, ARFGEF1, ARFGEF3, ARHGAP18, ARID1A, ARL15, ASXL1, ATG10, ATOSA, ATP11A, ATP1B3, ATP6V1D, ATP9A, ATRX, ATXN1, ATXN3, AUH, AUTS2, AVL9, BAIAP2L1, BAZ2B, BCAS1, BCLAF3,
BHLHE40, BICC1, BIRC6, BMPR1B, BMPR2, BOD1L1, BPTF, BRCC3, BSG, BTAF1, BTG1, C5, CA12, CAB39, CACNA1D, CAMTA1, CAPNS1, CARNMT1, CBX5, CCDC57, CCDC91, CCNYL1, CD109, CD44, CDC42BPB,
CDC42SE2, CDK16, CDKL5, CEMIP2, CEP350, CEP95, CFH, CHD4, CLCN3, CLINT1, CLIP4, CLMN, CNTNAP3B, COA1, COL27A1, CP, CPEB4, CREBBP, CST1, CSTPP1, CTTN, CUL5, CUTC, CYB5B, CYP24A1,
DCBLD2, DCTN1, DCUN1D4, DDB1, DDX46, DENND4A, DENND5A, DENND6A, DHDDS, DHRS3, DHX57, DIP2B, DIS3L2, DNAJC11, DNM2, DOCK8, DROSHA, DYNC1H1, EDN1, EEF1B2, EEF1D, EEIG1, EFCAB14, EFNA5, EGLN1,
EGR1, EHBP1, EIF2AK4, EIF2S3, EMC10, EML4, EP300, EPB41, ERC2, ERCC6L2, ETF1, ETFA, ETNK1, EVA1C, EZR, FAF2, FAM107B, FAM13A, FAM13B, FAM168B, FAM177A1, FARP2, FBXL17, FBXW8, FCGBP,
FGA, FHIT, FMN1, FMNL2, FN1, FNBP1, FNDC3A, FOCAD, FOXK2, GALNT15, GARRE1, GBE1, GCC2, GGA3, GLG1, GOLGA4, GOLM1, GOLT1B, GPATCH8, GPCPD1, GPRIN3, GRAMD1A, GRID1, GRIPAP1, GSK3B,
GULP1, HEATR5A, HECTD1, HECW1, HERC4, HIF1A, HIPK2, HP1BP3, IDH1, IQCJ-SCHIP1, IQSEC2, ITGB1, ITPR2, ITPRIPL2, ITSN2, JMJD1C, KANTR, KDM5A, KHDC4, KHDRBS1, KIAA1671, KIF13A, KIF13B, KLF12, KLF13,
KMT2E, KPNA6, KYNU, LANCL2, LARGE1, LDAH, LIMD1, LMTK3, LOC112694756, LPAR1, LPGAT1, LRMDA, LRP8, LRRK1, LRRK2, LUC7L, LYRM4, MAGT1, MAP2K4, MAP2K5, MAP3K20, MAP3K21, MAPK1, MAPKAP1, MARCKS,
MBNL1, MCM8, MCU, MDM2, MECP2, MEF2A, MGLL, MIA2, MIPOL1, MKLN1, MKNK2, MLLT10, MLXIP, MLXIPL, MON1B, MPRIP, MPZL1, MRPS18B, MRTFA, MSI2, MTREX, MTUS1, MUC5B, MVP, MYBBP1A,
MYCBP2, MYOF, N4BP2L2, NAA15, NAT8, NCOA1, NCOA3, NCOR1, NEBL, NEO1, NFAT5, NFATC2IP, NFIA, NFIB, NINL, NONO, NOSTRIN, NPLOC4, NRBP1, NRIP1, NSRP1, NTN4, NUBPL, NUP155, NUP210,
NUP214, NUP88, NUP98, OGA, OGDH, OPHN1, OSBPL10, PAPPA, PARD3B, PCDHB16, PCED1B, PCNX4, PDE3A, PDE4B, PDE4D, PDE7A, PDE7B, PDE8A, PDIA3, PDK4, PDPR, PDS5A, PEAK1, PER2, PERP,
PFKFB3, PHF14, PHF21A, PIAS1, PIK3CB, PIKFYVE, PLAUR, PLCB1, PLCB4, PLCH1, PLIN4, PLXNB2, POFUT3, PON3, PPP1R9A, PPP2R5E, PPP3CC, PREPL, PRICKLE2, PRKAR2A, PRKCSH, PRRC2C, PRXL2A, PSME4, PTER,
PTGR1, PTPN12, PTPRK, QKI, QTMAN, RAB11FIP3, RAB1A, RABGAP1L, RALGAPA1, RANBP17, RAP1GAP2, RAPH1, RARRES1, RASAL2, RBM15, RBM26, RBM39, RBM5, RBMX, RCOR3, REEP3, REPS1, REV3L, RFX7, RHPN2,
RICTOR, RIN2, RIN3, RIOK3, RNASE12, RNF10, RNF19A, RNF213, RPL15, RPL19, RPL27A, RPS19, RPS3, RPS8, RRBP1, RTTN, RUNX1, SAMD11, SBF2, SDCCAG8, SECISBP2L, SEMA3A, SERINC5, SESTD1, SET,
SETD5, SF3A3, SF3B2, SF3B3, SFXN5, SH3BP4, SH3KBP1, SH3RF1, SHLD1, SIN3A, SINHCAF, SLC17A5, SLC20A1, SLC20A2, SLC23A1, SLC25A13, SLC25A37, SLC35F3, SLC39A9, SLC6A6, SLC7A11, SMAD2, SMARCA5, SMC4, SMC6,
SMG1, SMG5, SMIM14, SMYD3, SNRNP70, SNRPB, SNX25, SNX29, SOAT1, SOCS5, SOS1, SPRED2, SQSTM1, SREBF2, SRGAP1, SRSF4, SSH2, ST3GAL2, ST6GAL2, STK10, SUPT5H, SYNE1, SYNE2, SYT1, SYT17,
TACC2, TAOK1, TARBP1, TARS1, TBC1D8, TCF12, TFPI, THRAP3, THSD7A, TIMP2, TMEM117, TMEM135, TMEM33, TMOD3, TNKS, TNPO3, TOP1, TPM3, TPM4, TPT1, TRIO, TRPM7, TTC28, TUBA1C, TUBD1,
TUBGCP4, TXNRD1, UBAP2, UBE2D3, UBE2G1, UBR2, UBTF, UBXN7, UEVLD, UNC13B, UNC5D, UNK, USP14, USP3, USP34, USP36, USP9X, UTRN, UTY, VAPA, VIM, VIRMA, VPS13C, VPS8, WASL,
WDFY3, WDPCP, WDR26, WDR72, WSB1, WWTR1, XIAP, XPNPEP3, XRCC5, YAF2, YIPF5, YWHAG, YWHAQ, YWHAZ, ZC3H18, ZCCHC10, ZFAND6, ZFC3H1, ZFX, ZKSCAN1, ZMIZ1, ZNF217, ZNF644, ZSWIM7
